# Markers Of Lateral Medullary Reticular Group In Myelencephalon PMID22996553

Organism: Mus musculus
Source: Enrichr library HDSigDB Mouse 2021
Set type: gene signatures collected for Huntington's disease research
Resource: https://www.hdinhd.org/

Genes (17):
- Sohlh1 (spermatogenesis and oogenesis specific basic helix-loop-helix 1)
- Tll1 (tolloid-like)
- Neurod2 (neurogenic differentiation 2)
- Cyp26a1 (cytochrome P450, family 26, subfamily a, polypeptide 1)
- Esrrg (estrogen-related receptor gamma)
- Crtam (cytotoxic and regulatory T cell molecule)
- Sla (src-like adaptor)
- Thsd7b (thrombospondin, type I, domain containing 7B)
- Tafa1 (TAFA chemokine like family member 1)
- Cdhr1 (cadherin-related family member 1)
- Mpp3 (membrane protein, palmitoylated 3 (MAGUK p55 subfamily member 3))
- Dennd2d (DENN domain containing 2D)
- Barhl1 (BarH like homeobox 1)
- Oprk1 (opioid receptor, kappa 1)
- Nxph2 (neurexophilin 2)
- Mctp1 (multiple C2 domains, transmembrane 1)
- Gal (galanin and GMAP prepropeptide)

Study: PMID:22996553
